Organism: Homo sapiens
Source: Enrichr library LINCS L1000 Chem Pert
Set type: genes differentially expressed after treatment with a drug or compound
Resource: https://clue.io/

Up-regulated or higher (181):
YJU2 DPM2 CDX2 GPC1 CEP131 TRIM13 CD6 NUSAP1 APOO UBE2C C5 P4HA2 CD44 COL10A1 P2RY2 STIP1 CDH4 GDI2 KIF5C AGK PRDX1 ARHGEF3 HOXA1 LPIN1 P2RY14
AKR1B1 CHI3L1 C11orf71 PREPL ST6GAL1 ICOS NOTCH1 FGF5 ALDH7A1 LYPLA1 ARHGAP28 ELAVL1 CCL18 PRCP DHTKD1 ACSF2 HTR5A ACTG1 CENPS FAM234B CDK17 GABRA3 CYTH1 PHKB ATP6V1E1
JUN AK2 ABCE1 PATJ LAP3 HNRNPAB TNFRSF11B ITGA2B ARHGAP33 BAP1 SMNDC1 ASRGL1 ACO2 CGA ABCA6 CEP76 CRTC1 ATXN10 IL13RA1 PRKAG2 CRIM1 MARCHF6 AASS BATF NPEPL1
GEMIN4 CAPN10 NQO2 ABHD18 RBCK1 HSD17B11 SSBP2 ANP32A OPLAH MBNL1 TBC1D1 CISD1 CYP3A43 SOX11 CD40 CYSLTR2 COIL SLC29A1 ZNF443 PLXDC1 FAM149B1 GREM2 HNF4G SLC38A6 ODAD2
HSPB1 GPR176 CHD8 AP2S1 PAIP1 DYRK1A VWA7 SLC37A4 ARHGAP35 CHRNA9 BTF3P11 ACSBG1 CDKN2D POLE2 ARRB2 GNB2 DKK3 ADAMTS7 CALU NR0B2 MLX CALHM2 CPS1-IT1 PGRMC1 CCDC59
SLC27A3 HIGD2A CYP2A7 CCDC22 HCG4 LDAH BCLAF1 NABP1 AKAP13 ATP2C1 ADCY2 UTP14A DNASE2 CCL25 SYK ATP1A1 HLF GTSE1 ATP2B1 AMDHD2 DNAH9 RETREG2 GPR137 XK MTERF3
NOS3 CACNG4 HEMK1 TGFB2 AKR1C1 ADH5 HTT GSTM1 GMFB ASAP2 H4C4 CHD7 MNAT1 GULP1 RIMS2 CARMIL1 GPR107 NPTN RAD50 JPT2 AQP1 ABCA5 AGRN FBXW10B CCL7
MEAK7 PPP2R5B KLC2 CEP72 ATP11A DSG2

Down-regulated or lower (116):
ABHD6, ABL1, ACOT7, ADAM28, ADCY9, ALDH9A1, ALDOA, AMBN, ANAPC2, ANKRD2, ATP5MG, ATP6V1C1, B4GALT1, BAG5, BCKDHB, BGN, BHLHE40, BLMH, BNC2, BRD4, C3, CALM1, CAMK2B, CANT1, CAPRIN1,
CD36, CD86, CD8A, CDC16, CDC45, CENPC, CEP135, CHD3, CLEC1B, CNPPD1, COL18A1, COLGALT2, COX5A, COX7A2, CREBL2, CREBZF, CRYBB1, CSF3, CSNK1A1, CYP2E1, DAXX, DCSTAMP, DCTN5, DHFR, DMAC2L,
DOCK6, DUSP7, EGFR, ELAVL1, ELMO1, EMC8, EML3, FOXC2, GAS2, GMDS, GNB1, GNL3L, GPR153, GRAMD1C, GRK1, GSDMD, H2AZ1, HFE, HNRNPH2, HS3ST3A1, HSPA1A, HSPH1, ID4, IDUA, IGHM,
IL6, IPO9, KIF2A, KRIT1, KXD1, LDLRAP1, LILRB3, LMAN1, LYRM1, MELK, MRM2, NMRK1, NPEPL1, PAPPA2, PCM1, PHC1, PHGDH, PIGH, PIK3R3, PLEKHH3, POLR1HASP, PRR5, RASA1, RETREG2, RFC2,
SCARB1, SEC63, SNHG20, TCF20, TCP11L1, TEAD3, TEP1, TFDP1, TGFB3, TIMM22, TJAP1, TMEM258, TP53BP1, TRIB3, ZNF586, ZSCAN2

Gene set: CPC005 A375 6H-periplocymarin-10.0
